# Cell-essential genes in Hs 578T

Organism: Homo sapiens
Source: BioGRID ORCS
Library: Avana (CRISPRn, knockout, Cas9)
Format: Pool, negative selection
Genes scored: 17670
Analysis: CERES
Hit criterion: Score.2 (FDR) < 0.05
Study: Meyers RM (2017), PMID 29083409

To identify gene hits at an FDR < 0.05, ORCS estimated FDRs for the CERES Avana dataset using customized gold-standard positive and negative sets of genes. The custom positive set included genes essential in at least 90% of cell lines in both the CERES Avana dataset (PMID:29083409) and the 10 lines included in Bertomeu et al. (PMID:29038160). The custom negative set included genes essential in zero cell lines from one of the two datasets and in <=10% of the other dataset.

Hits (2071):
RAN, PSMB3, POLR2L, PSMD7, RPL37, RPL12, SS18L2, RPL23, CDC45, TBC1D3C, SNRPF, BUB3, SNRNP200, CDK7, SNRPB, MMS22L, PSMA3, MASTL, PSMA6, CDC123, DPAGT1, NIP7, RPS20, KPNB1, ESPL1,
VPS25, RACK1, SNRPD1, PCNA, GINS2, SARS1, CCT3, FARSB, EIF2S1, CHAF1B, SPC24, RUVBL1, SMU1, SF3B4, PSMA1, POLR3A, KIF11, RPL11, CDC16, ANKLE2, RPL4, RFC3, DBR1, PDRG1, LUC7L3,
RPS29, PAFAH1B1, PSMD14, POLR2J, VCP, COPB1, ETF1, PLK1, DYNLRB1, AIRIM, RNGTT, LSM2, PPWD1, CDK1, AARS1, MYC, NEDD1, EEF2, LRR1, FAU, RNPC3, SRSF2, PHF5A, WDR43, TOP2A,
PSMB4, PRPF19, RPS11, NCAPG, SOD1, CDCA8, TCP1, SNAPC5, PRPF8, TARS1, KARS1, PDCD2, RPL9, SBDS, SNRPA1, MED30, WEE1, DNAJC9, ORC6, CDC27, TRMT112, RPS13, ATP6V0C, TXNL4A, POLE2,
CIAO1, YARS1, SUPT6H, SF3A1, CIAO3, SRSF7, UTP4, ARMC7, POLR1C, RPLP0, RRM2, CHEK1, PSMB5, PMPCA, HAUS1, SNRPE, CDC23, RPL27, PFDN2, WDR82, UTP15, DDB1, RPS15A, POLR2A, PSMA7,
CDC5L, TIMELESS, PSMB6, RPP21, DNAJC17, SNRNP25, CCT4, ANAPC4, OSGEP, BUD31, LONP1, SNRPD2, CLNS1A, USP5, CHMP6, LTO1, INTS3, RPS6, RPLP2, NUDT21, SYS1, SNAPC1, HNRNPK, BIRC5, POLR2C,
SMC2, PRELID1, PSMA5, POLR2I, TIMM10, SF1, LYRM4, PSMD4, COPG1, HSPA9, POLR3K, INTS11, NELFB, EXOSC8, POP5, RPL10A, ZMAT2, POLD3, MCM2, GEMIN5, CENPW, GTF3A, XRCC6, CDC20, SF3B5,
DDX41, ATP6V1B2, AFG2B, HSPE1, RPS16, TBC1D3H, RSL24D1, DONSON, RFC2, MED11, TUBB, TUBGCP2, RPAIN, NCBP2, XAB2, RUVBL2, BUB1B, RBM8A, DCTN5, FBL, POLR2D, THAP1, ATP6V1F, NCAPD3, MIS18A,
CDAN1, PELP1, XPO1, TRNT1, RBM22, TINF2, MAK16, HAUS5, RAE1, RPS9, ZNHIT2, CLTC, NACA, NUP43, RPS12, SF3B3, DTL, DDX55, NFS1, POLR3H, MED8, ELOB, NSF, NOL10, UBL5,
PRPF38A, DAD1, ANAPC11, ATP2A2, COPS6, SAP18, INTS9, UBTF, DDX56, ELP5, RPS24, SAE1, POLR2B, GAPDH, RPL27A, CDC7, RACGAP1, LSM8, ALG11, GPN3, BRF2, MCM7, SNW1, SDE2, DDX49,
PRPF38B, ANAPC2, SAP30BP, SNAPC3, ALDOA, IMP3, RPA1, NUS1, CIAO2B, CCND1, PSMA2, RPA2, RPL7A, CTCF, ISCU, RPL32, POLR2E, NEDD8, RABGGTB, PUF60, ZPR1, EIF3A, PSMG4, GPN1, CRCP,
DYNC1H1, CENATAC, MTOR, WDR75, DHX8, ARL2, PMPCB, GINS1, HYOU1, POLE, CNOT3, TBCB, TSR1, RAD9A, SBNO1, CNIH4, DHX37, SRSF3, WDR77, EIF2B3, CPSF4, NARS1, COPB2, POLR1A, MTREX,
NUP93, SLU7, SUPT5H, SFPQ, GPN2, WDR18, TTC27, RRP12, NOP2, EIF4A3, PSMC3, COPA, YKT6, RCC1, GTPBP4, PRPF31, IARS1, RPS17, CENPK, GUK1, WARS1, RABGGTA, EIF5, TAF6, RPL14,
SRP14, RPL31, ATP1A1, MTBP, SRSF11, NCAPG2, SCFD1, GSPT1, RPS3A, MARS1, SPOUT1, SRP54, RPA3, RRM1, RBM25, EIF3G, ALG2, TXN, EXOSC6, EIF1AD, NOL6, RPS27A, PHB1, SF3A2, NCBP1,
ARIH1, CHMP2A, HINFP, PRMT5, CWC22, TONSL, SEC61A1, NUTF2, PCBP2, DYNC1I2, PPP1R12A, TRRAP, RPAP1, SRBD1, WDR5, RPL18, LSM7, POLR3B, AURKA, EEF1A1, FOXD4, PSMD3, H3C15, SNRPC, DHDDS,
PSMD6, NIFK, EIF3CL, WDR55, ATP6V0B, UTP20, RBM48, RPS28, CARS1, MNAT1, PRC1, CRNKL1, ZBTB11, NAA50, U2AF1, HNRNPC, TAF1C, ARCN1, HDAC3, PSMD13, HIRA, SNRPG, DHX15, FEN1, YJU2,
SPC25, SSU72, PSMC5, CCT2, TRAPPC4, MDN1, PRIM1, ACTL6A, EFTUD2, RPL8, EIF3B, HNRNPH1, CSE1L, GGPS1, NRDE2, INTS4, RPL3, PSMA4, CPSF1, NAA15, WBP11, NOL9, RPL19, LETM1, ZNF207,
DPH3, CFAP298, PCBP1, RAD51D, PDCD11, HSPD1, WDR74, RPL17, BUD23, AURKB, PRPF6, NDC80, DDX24, SNU13, PAK1IP1, RPL35, TUBG1, NOC3L, NUP85, ACTR1A, XRCC3, SF3B1, EIF2B2, DUT, MED6,
KIF18A, PRPF3, URB1, CHD4, KRR1, NOP58, RPL18A, DARS1, PMF1, RPS19, EXOSC2, KIN, RPP40, QARS1, NHLRC2, U2AF2, DDX42, EIF3I, CDC6, CHMP5, PSMC6, RSL1D1, MIS18BP1, ATP6V1A, SMN2,
HSPA5, FNTB, DDX11, ECD, TBCA, GRPEL1, COPZ1, CPSF2, SNAPC2, PPP4C, RPL23A, NOP16, UBE2M, RPS3, NUP205, BORA, CDT1, IK, IPO7, IARS2, CCNA2, TRAPPC8, PWP2, MCM6, GARS1,
CAPZB, IMP4, DDX47, CDCA5, YARS2, CCNH, MMS19, USPL1, RPL5, COPS5, RPL7, DMAP1, CHAF1A, USP36, SART3, TRIAP1, MFAP1, RRN3, NOB1, MAD2L2, CTNNBL1, DDX54, CDK4, RNMT, DDX10,
NELFA, PPA1, ZNF830, AQR, NMT1, EIF4A1, NVL, RPLP1, ERH, TOMM40, TAMM41, SMG1, GINS3, XRN2, ACTR2, NPLOC4, TRAPPC3, FCF1, TUBGCP5, EIF3M, SSRP1, NMD3, SLC7A6OS, UBR4, CSNK2B,
TANGO6, MCM5, HYPK, HEATR1, RPP30, MCM4, PRMT1, ST20-MTHFS, CDK9, CLP1, RPTOR, SENP6, NOC4L, PKM, TRAIP, RPN1, TNPO3, TRAPPC1, PAM16, CKAP5, RPS14, RPL38, RPL6, MARS2, RPS25,
SF3A3, PPP1R8, VARS1, RPL37A, ALG14, SLC39A7, BMS1, NAE1, NUP133, TUT1, NDOR1, NAPA, CENPN, MED17, PKMYT1, BRIX1, RAD21, ISY1, RPL13, SEH1L, WDHD1, INTS5, THOC3, HARS1, MCM3,
MLST8, PSMD1, COG3, HNRNPM, RPS8, SMC4, CDIPT, SNRNP70, NOP9, RPS18, CHERP, TOMM22, POLR1F, STX18, MRPL21, PSMB2, GTF3C6, GTF2A2, UBE2I, TTI1, RBM17, WDR3, ANAPC15, NOP56, SETD1A,
NOP10, NLE1, VMA22, ABCE1, HNRNPU, SMC3, PPP2R1A, RPL36, PCF11, POLR1E, PSMD12, NUF2, FAM25G, COPS3, DHX33, PABPN1, EPRS1, PLA2G10, RBM39, KIF23, MSTO1, INCENP, TMED7, TOP3A, CIAPIN1,
UBC, POLR2K, DDX23, SYF2, ROMO1, CSTF1, RPL24, TBCC, HAUS6, NDUFAB1, RFC5, GTF2B, CDC37, YBX1, SEC13, H2BC11, CACTIN, PHB2, NUBP1, PSMG3, PSMD11, NCAPD2, RPS2, DDX59, INTS6,
PPIL4, GBF1, TELO2, ELP6, SON, TICRR, SRSF1, MED22, EXOSC4, IPO9, TERF2, BANF1, KANSL3, EIF3F, NUP88, RRS1, PCID2, RPL15, CHCHD1, ATP5F1B, TAF5, LSG1, TUBGCP3, RTCB, THG1L,
NOP14, ALG1, TUBGCP4, PSMB1, VPS41, URI1, RPS15, SGO1, MED4, PTPN23, POLD1, EIF2B4, COPE, GTF2F2, COPS8, LRRC37A3, UBA2, DCTN6, EIF6, GINS4, ZC3H8, SNRNP27, SUPV3L1, RGPD6, TRAPPC11,
JAZF1, SYMPK, KRI1, UBE2N, RAD51C, ECT2, INTS7, CCT5, NCAPH2, SART1, PAXBP1, DNM1L, LSM6, UFD1, RMP64, ELP1, YRDC, VPS28, TPX2, VMP1, UPF2, CCT6A, CINP, PPIH, UTP3,
CPSF6, TTI2, BRD4, PELO, ATP6V1G1, INTS1, ANAPC1, NRF1, DCLRE1B, EMC3, GTF2H4, ORC1, THOC7, BANP, SNRNP35, MRPL57, SNAPC4, RBBP8, ZMAT5, ELL, EP400, TAF7, ACTR8, PFDN6, CHCHD4,
BYSL, PRELID3B, CDC42, CHMP4B, ILF2, PABPC1, TBL3, POLR3F, NUP214, VMA12, VHL, PGS1, YEATS4, TSPYL5, RPL34, RBBP5, SNF8, DHX9, DENR, POLA2, RPP14, WDR25, WDR12, CPSF3, KCMF1,
PPP1R10, SF3B2, MRPL10, EWSR1, ELP3, VPS13D, SNRPD3, RIOK2, PPP2CA, POLR2G, COPS4, SKA3, POLR1B, UTP18, CSTF3, TMEM258, GNL2, SRFBP1, EIF3E, AFG2A, TPR, METTL16, PTPMT1, FMC1-LUC7L2, CMTR1,
TMA16, SUPT16H, MRPS23, USP8, TUBA1C, EBNA1BP2, NHP2, SRP9, SRRM1, ZNF559, SMG5, RBBP6, HECTD1, TTK, IPO13, EIF3D, NSA2, ANKRD20A2P, TBCD, NAT10, BRF1, EIF4E, RPS23, SMNDC1, PSMB7,
DDX51, MPHOSPH10, EIF2B1, DNAJA3, PPAN, SRSF10, PSMC1, GPX4, BDP1, TOPBP1, SEC61G, GJA3, PRPF4, SNUPN, HNRNPL, ILF3, POTEG, TTC1, CDC73, POLR2H, PWP1, MRPL33, FAM86B1, RFT1, DHPS,
CCT8, PIK3C3, EXOSC5, EXOSC10, KTI12, NSMCE3, NOTCH2NLA, NFYC, OIP5, TARDBP, DCTN3, ACTR6, KAT8, KRABD5, SRP72, H3C13, ARMC5, FERMT2, TLN1, SPCS2, DCTN2, RBM19, AGAP6, GTF2A1, PDAP1,
RAD17, UQCRH, PYROXD1, SGF29, MCMBP, MRPL49, WNK1, CUL1, SRP19, UBA3, MRTO4, PGAM1, TSEN54, AHCTF1, CHTF8, PREB, FXN, FIP1L1, HGS, GFER, RBM14, HAUS4, LSM3, CEP131, GTF2H1,
PSMD2, RPN2, ZBTB35, ZNF217, RBMXL1, PAF1, FDXR, PPP1R7, NXF1, POLR3E, DNAJC8, SACM1L, ANAPC5, MOCS3, POLR1H, THOC5, MRPL27, MRPS21, ESF1, TIMM13, GEMIN6, ELAC2, SPCS3, LRPPRC, AK6,
OR4F4, REV3L, MTPAP, HAUS3, PES1, RPF2, TFAM, SEM1, PI4KA, SMG6, PPARGC1B, MED26, TEN1, EIF3H, EARS2, CCNB1, PTPA, SEPSECS, RIOK1, PPP1R11, SASS6, PLRG1, PSMC2, H2BC13, 729574,
FBXO5, AFG3L2, RBM28, LARS1, MRPL43, FGF10, RCL1, CCNK, RNPS1, ERCC2, TPI1, SF3B6, NBPF11, EEF1G, SHQ1, GTF2E1, LINC03124, CTDP1, RAD51, USP7, URM1, WDR73, DDX18, BUB1, NSMCE1,
HARS2, TERF1, NFYB, XRCC2, TBC1D3B, GOLGA6A, AHCY, PARS2, ZCRB1, TAF8, HSPE1-MOB4, MEPCE, THOC1, KANSL2, HSD17B12, TIPIN, RANGAP1, MRPL41, ARGLU1, TMED2, METTL3, ATR, XPO5, GRB2, TOMM20,
RPAP2, PHAX, SRCAP, EIF4B, ZNHIT3, DDOST, SNIP1, MRPL12, RBBP4, AQP7, LTV1, ZNG1B, CENPP, PPP1R2, PSTK, DR1, MRPS5, SNRNP40, C19orf25, DIS3, SPATA31A6, PPP4R2, NPAT, GALP, PFN1,
HSCB, STX5, NRBP1, GPS1, XRCC5, NAA20, UBAP1, SIN3A, FNTA, METTL14, POLR3C, RPF1, NOL8, WDR1, RMI1, POT1, NUP62, MCM3AP, UBE2L3, BARD1, NUP54, MRGBP, TGS1, CENPT, RPS7,
ARF4, CENPA, GET3, NDUFS5, SURF6, DNAAF10, DNM2, SPRTN, POLR2F, RTF2, CTR9, POLR3D, EXOSC7, ZNF492, TIMM23, MRPS16, TARS2, CHORDC1, NUP160, GTF3C2, CCDC59, CD2BP2, PNPT1, GLE1, SRP68,
KRTAP4-2, RRP1, CFDP1, ESS2, PNN, HJURP, NUP155, TSG101, RPSA, MRPS14, AKIRIN2, RSRC2, GCN1, MRPL53, TAF10, MRPL45, CCDC86, PYM1, HAMP, SUGP1, TIMM44, SLC25A28, KRTAP5-7, PLK4, BCAR1,
RPS27, MYBBP1A, DDX20, NUBP2, DDX6, ADSL, PSME1, EEF2KMT, VPS51, MED1, CWC27, RICTOR, CMPK1, DTYMK, NSL1, IFITM3, BRAT1, KLC2, RPS5, ISG20L2, ZNG1C, TSFM, RPL17-C18orf32, CENPH, PTCD3,
GOSR2, YJU2B, OR1J1, SUGT1, MRPL39, GNL3, ACTR10, TIMM9, NPIPA1, NUP98, CYC1, COG1, AP2S1, COG2, RPL28, CEP192, CDK2, MVK, CHTF18, AAMP, ATP5MF, SPDL1, PPP1R15B, VIRMA, TAF1B,
CEP43, PNKP, POP7, STN1, DNLZ, NUDC, MRPS11, EXOC3, ORC5, BCLAF1, EIF5A, TXNRD1, NUDT4, MRPS34, TICAM2, RPL26, GNB1L, RRP15, LCE1C, SMC5, EXOSC3, PRPF40A, GTF2E2, TTC4, SLC35B1,
COG4, TEX10, COX7C, MED28, ACIN1, DSCC1, ARFRP1, MRPL15, COA7, CENPC, AP2M1, TAF6L, DDX27, HMGN2, NOPCHAP1, TUBB8, FARSA, POP1, WDR70, NOS1AP, MAU2, ATP6V1E1, UPF1, RPL36AL, MRPL16,
CTU2, CEBPZ, MRPL14, DSN1, SEC16A, MYO1H, CUL2, ANAPC13, IFITM2, AGAP5, RPAP3, CDC40, RUMY2, EFL1, PPIE, DOHH, GPHRA, ENO1, POLD2, CENPE, TSEN2, RPS21, SEPHS2, GLRX3, MAD2L1,
MED9, DNAJC11, TPT1, EIF1, NUP107, RPL41, BRCA1, ITGAV, TBCE, NBAS, EPN3, RHOQ, NCAPH, BCL2L1, STRN, SKP1, PSD4, SCAP, ZNF335, KDM8, UBE2D3, NAPG, CWF19L2, PPY, TFIP11,
UTP11, TTF2, LENG8, CCAR1, MRPL18, C9orf78, PGD, EXOC5, U2SURP, PPP6C, NKAPD1, TOE1, PFDN5, NELFCD, TP53RK, KAT5, YY1, GTF3C1, TAF1D, RTTN, RNF20, IPO11, WDR24, NUCLEOLIN, YPEL5,
INTS14, ELP2, GTF2H2C, RARS2, NFRKB, ARPC4, NCKAP1, CFD, PSMG2, OTOP1, TNNT2, URB2, OR2M3, GEMIN7, MAT2A, RNF8, SKIC8, MST1, CCDC174, MRPL4, EIF2B5, FAF2, PRORP, TIMM29, UTP23,
TADA1, MRPS24, PC, RTF1, C19orf53, INTS2, EIF2S2, NUDCD3, SOD2, EMC7, TMED8, RNF40, NOLC1, EEF1B2, SLC39A5, KCTD10, DHX16, ISCA2, RAC1, ZC3H18, TIMM17A, TPP2, BRCA2, MRPS7, OR11H1,
DDX46, PDS5A, YAE1, PFDN1, TIMM22, SLC25A10, ABCF1, ICE1, CDC26, ABHD11, CNOT1, RCC1L, LSM4, NUCB1, SFSWAP, WDR46, CRLS1, MAGOH, MZT1, RINT1, INS, PSMG1, MIPEP, RANBP2, LSM11,
SRRM2, ZNHIT6, RBM42, RBAK-RBAKDN, STRAP, UTP25, TIPRL, SDC1, ZWINT, NDUFAF8, ACTB, VPS35, COX5A, METTL17, NAF1, TEDC1, PPM1E, COX6C, H3-3A, SMARCB1, TAF12, ZNF254, PDPK1, MED18, BOP1,
NAA35, GET1, MED7, INTS13, TRAPPC5, EIF4G1, MOG, MYADM, C1QBP, ZCCHC9, DDX21, NOC2L, PSMC4, NBPF3, NDC1, RNF14, WDR7, OR2T3, PDCD7, DHX36, DYNLL1, RSAD1, RPUSD4, CYCS, ING3,
POGZ, TUBA1B, TCERG1, ZBTB17, DCTN4, H2BC6, OR7D4, TXNL4B, POLE3, SYT1, UROD, CHMP1A, GOLGA8K, LRRC37B, CDK11A, MRPL32, NAA25, XYLT2, OR5K2, MFN2, EXOC4, ATP6V1C1, MRPL28, USP37, ZNF574,
NDUFB6, SUPT4H1, RNF4, ATP5F1D, MRPL2, RPE, NOL11, LURAP1L, POLG, DPY19L2, UBALD1, PET117, ATP1B3, BUD13, MRPS35, UCHL5, ARGFX, VPS33A, ATP5ME, USP10, FOXC2, ORC3, RTRAF, MRPS27, STAT5A,
TAF2, CCT7, ZBTB7A, GPR61, SLC25A26, SRRT, GEMIN4, EMC4, NOM1, ZNF468, THAP11, NUP153, UBA52, HRAS, UFM1, NDE1, MRPL35, PRKRIP1, COASY, SDAD1, H2BC4, UBE2C, FANCF, MED20, CSNK1A1,
EXOC7, NDUFB8, NOL12, QRSL1, PPP1CB, PDE4DIP, VPS18, KDM2A, LARS2, ANKRD11, AASDHPPT, H2AX, EXOC1, GSTT2B, ARF1, EIF3J, ATP5F1E, OR7A10, UQCRC2, MED10, PPP2R3C, HAUS8, PRKRA, TADA3, METTL1,
POLG2, MRPL34, ETFB, SSBP1, MRPL36, MRPS31, ZNF816-ZNF321P, RNASEH2C, MVD, MGAT1, RFK, ITGB7, DIMT1, ZNF763, PPRC1, VARS2, RTEL1, EEFSEC, MRPL24, ASB4, SDHD, ZFP90, TRPM7, MRPS6, H2BC14,
MED21, GAR1, SLC25A3, SUMO2, EXOC8, MED29, MINDY2, CCNL1, ALG1L1P, ADNP, PRDM10, PDCD6, HS6ST1, CHMP7, ADAT2, STIL, CLSPN, FAM32A, PHF12, TRMT5, DICER1, GFM1, KIF14, TPRKB, NPM3,
ZFP69B, SRPRA, MRPS26, UQCC1, HOXD13, BAP1, DRAP1, INTS15, NELFE, COQ2, TFB2M, COX15, MICOS10, SDHC, ZFC3H1, MRPL55, DDX19A, ATP6V1H, ATP5F1C, SMC6, SERBP1, UNC50, ZNF676, WAC, MRPL37,
ATF4, NDUFA8, TMX2, COX5B, GTF3C5, PPIL2, TFRC, TAF5L, SKP2, OSTC, HMGCS1, UQCRC1, NDUFB10, NDUFA11, SRSF6, TRIM49C, AATF, ARRB1, CAP1, USP39, GTF3C4, OPA1, SCNM1, RFFL, ERCC3,
EXOSC1, DOLK, BRD8, RRP7A, CNOT2, NPIPA5, NOL7, MTG2, TOR2A, MRPL19, DIDO1, WDR26, ANKRD49, MAPKAP1, NOP53, CENPS, TOP1, EIF4G2, CDK6, CNN2, STARD7, ZNF442, RCOR1, MCL1, POLRMT,
RPL7L1, VPS45, MRPL38, COQ7, PLEKHN1, NPIPB6, SETDB1, H2AC20, BCS1L, DCTN1, EMC1, MRPL22, ATMIN, RBM33, ATRIP, DDX5, LAMTOR2, INTS8, MBTPS1, HMGCR, MANF, ACTR5, HEMK2, ARL4D, AHCYL1,
CEP152, MRPL13, GATAD2A, ACHE, ZNF317, EPOP, ELP4, PFDN4, PTBP1, NSUN4, PTPN11, CWC25, CCDC144A, RNF168, TWNK, GOLGA6L1, TRIP12, KLHL11, COQ4, PSMD8, NPEPPS, CUL3, UBE4B, MRPS22, UQCRB,
RAD52, FASTKD5, GTF2H2, NDUFA2, MRPL3, CDCA3, RAB18, MBNL1, ATP6V1D, DDX1, GMPS, RBM4, WARS2, MAX, GRSF1, TUBE1, ARPC3, PRRC2A, ALYREF, FRG2, COPS2, GLMN, BCAS2, VEZT, PNO1,
LCMT1, CYB5R4, SUDS3, ICE2, HUS1, SARS2, CPNE7, ZNF382, MIS12, BBLN, REXO2, FBLIM1, CBX1, NBEAL1, ATP5PB, WDR83OS, ZNF14, COX11, SSB, DERL2, BICDL2, PPIL1, KANSL1, XRN1, ATL2,
MRPL50, GON4L, SET, NDUFB4, H2AZ1, SDHAF2, HAPSTR1, ORC4, CXXC1, SNRNP48, SPTLC1, TSEN34, RBX1, FOSL1, COA6, NCOA4, OR2A1, GTF3C3, STRIP1, AARS2, TRNP1, LSM5, LINC02875, MTRNR2L8, TAF1A,
POU5F1B, CACNB3, TUBA1A, PRPF39, CNOT9, CCDC144NL, CR1L, RPS19BP1, MED27, DDX52, HMGA1, DLG1, PEF1, RABIF, ST20, BHMT2, CYS1, TSLIG3B, VRK1, TRPV3, IYD, GMPPB, NSMCE2, ZNF687, INO80B,
LIPT1, GTF2H3, MYBL2, MTRNR2L1, MRE11, MKRN1, BPTF, ZBTB39, HLA-C, KIF2C, ZW10, UTP6, METAP1, RASSF4, RARS1, STON1-GTF2A1L, IGSF5, ABCG1, UBQLN4, METAP2, SDHB, TRMT61A, CTDNEP1, KRT10, WASHC2C,
ARID3A, ANKS6, CEP68, GMNN, PPME1, NFATC2IP, COX17, FDPS, DYNLT4, HNRNPR, RHEB, EXOSC9, PDCD5, INO80, OR7A17, VPS29, TMEM240, NR2C2AP, H2BC18, BAZ1B, RPP38, MRPS2, YEATS2, RNASEH2A, GATC,
NDUFAF3, PPIA, GRWD1, MED19, MRPS12, SOCS3, CCDC78, SNAP23, OLFML3, ERAL1, OR4K1, TBC1D28, OR1D2, SLC25A19, NASP, GSDMA, HAPLN2, OR8D1, FCGR1BP, ZMYND8, CTPS1, TMEM82, MRPS9, RFC4, H2AC12,
PTK2, KATNB1, TFDP1, BTF3L4, NPB, FOXD4L6, PPA2, UBIAD1, TMSB10, CXCL14, ZNF692, DAP3, PIK3R4, NUMA1, NDUFA10, RPUSD3, DDI2, DPM2, TIMCC, CAMLG, KCNC3, MRPL9, CHRND, WTAP, COX10,
HAX1, DDX28, COG8, MKNK1, KIFC2, MRPL48, SAP130, SRF, JUN, H3-3B, SARNP, CMKLR1, FOXM1, THOC6, RAC3, PPP1CA, GLRX5, NDUFS3, USF2, WSCD2, KLF7, BCL9, FNBP4, PXN, ZNF506,
CXCL12, FAM133B, SPDYE1, TAF3, PRPF18, CHLSN, IDI2, ZNF253, COL11A2, MRPL40, TEFM, TAF4, TSC22D2, TUBD1, ZFR, RIF1, SRPRB, ENSA, OVOL2, PGCKA1, SLC35B2, TEX2, NUFIP1, OR4N4, SINHCAF,
ELAVL1, EIF5B, MRPL20, BTAF1, NDUFB3, EP300, NDUFS2, PISD, TCOF1, MRPS18C, FAAP24, NBPF15, ATP5PO, TMEM127, SFR1, NPM1, OR10Z1, DRG1, KIF22, VPS37C, FARS2, IFNLR1, DEK, ABT1, MDM2,
SETD5, RAB35, FTSJ3, CRAMP1, XPOT, RPL22L1, MRPL23, CTU1, CIRSR, PNISR, USH1G, EGLN2, PTCD1, POLE4, TUFM, ATP5MG, TMEM165, C1orf74, FAM120A2P, HMGB1, GOLGA6L10, DARS2, BCCIP, ATP6V0D1, ACOT12,
ZNF236, ZNF407, MRPL17, DNTTIP2, HOXC10, SLC16A5, MYBPHL, CDRT15P3, ANAPC10, TMEM184A, MRPL46, MRPS18B, TRNAU1AP, SMG8, MIB1, ASF1A, ARF6, CHMP3, SEPHS1, CDC25B, MRM2, SRD5A3, UQCRQ, EXOC2, C8orf33,
CORO7-PAM16, CHGA, SLC35G6, H2AC4, FMO1, SLC25A48, TAF13, CCNC, KRTAP9-4, EDC4, NSMCE4A, OR2T29, PTMA, CDC42SE1, KNL1, MRPS25, PRAMEF17, PPAN-P2RY11, SSBP3, SLC7A8, SETD1B, DDX19B, C17orf58, SUPT20H, RBM18,
WDR33, MEX3A, CCDC43, LPA, EPC1, DDN, SCO1, PTTG1, FPGT-TNNI3K, MOK, PLEKHG3, EHBP1L1, TM7SF2, INTS10, NSD1, OR6F1, MYL9, ARMH1, RAB7A, NDUFB5, ABCB10

Cells: Hs 578T (Mammary Gland Tumor Cell Line)
Setup: Timecourse, 21 Days
Phenotype: cell proliferation
